Gene list: CRCGN010_HEPG2_24H:A21
Species: Homo sapiens
Database: Harmonizome dataset Carcinogenome Chemical Perturbation Carcinogenicity Signatures
Description: hc blue no. 2 10.0 um perturbation at 24 h in HEPG2 (Carcinogenome)
Set type: small molecule perturbation
Association: gene-small molecule perturbation associations by differential expression of gene following small molecule perturbation
Measurement: gene expression by L1000 assay

Increased expression (37):
- MYLK (myosin light chain kinase)
- CHN1 (chimerin 1)
- STK10 (serine/threonine kinase 10)
- GFOD1 (Gfo/Idh/MocA-like oxidoreductase domain containing 1)
- MAPKAPK5 (MAPK activated protein kinase 5)
- PRR15L (proline rich 15 like)
- CSK (C-terminal Src kinase)
- SUV39H1 (SUV39H1 histone lysine methyltransferase)
- CIAO3 (cytosolic iron-sulfur assembly component 3)
- INPP4B (inositol polyphosphate-4-phosphatase type II B)
- FHL2 (four and a half LIM domains 2)
- LPAR2 (lysophosphatidic acid receptor 2)
- MAP7 (microtubule associated protein 7)
- TRIM13 (tripartite motif containing 13)
- PFKL (phosphofructokinase, liver type)
- ABCC5 (ATP binding cassette subfamily C member 5)
- RELB (RELB proto-oncogene, NF-kB subunit)
- PWP2 (PWP2 small subunit processome component)
- P4HTM (prolyl 4-hydroxylase, transmembrane)
- SATB1 (SATB homeobox 1)
- RRS1 (regulator of ribosome synthesis 1)
- NOTCH1 (notch receptor 1)
- CDT1 (chromatin licensing and DNA replication factor 1)
- UBR7 (ubiquitin protein ligase E3 component n-recognin 7)
- TGFB3 (transforming growth factor beta 3)
- IKBKE (inhibitor of nuclear factor kappa B kinase subunit epsilon)
- HERC6 (HECT and RLD domain containing E3 ubiquitin protein ligase family member 6)
- TEX10 (testis expressed 10)
- PCDHB11 (protocadherin beta 11)
- CEBPD (CCAAT enhancer binding protein delta)
- FBXL6 (F-box and leucine rich repeat protein 6)
- FRS2 (fibroblast growth factor receptor substrate 2)
- NFATC4 (nuclear factor of activated T cells 4)
- PMM2 (phosphomannomutase 2)
- TRAPPC10 (trafficking protein particle complex subunit 10)
- CBR3 (carbonyl reductase 3)
- NVL (nuclear VCP like)

Decreased expression (23):
- TLR4 (toll like receptor 4)
- IARS2 (isoleucyl-tRNA synthetase 2, mitochondrial)
- SLC35F2 (solute carrier family 35 member F2)
- GNAS (GNAS complex locus)
- WASHC4 (WASH complex subunit 4)
- RPN1 (ribophorin I)
- NRIP1 (nuclear receptor interacting protein 1)
- TARBP1 (tRNA guanosine 2 -O-methyltransferase TARBP1)
- PCNA (proliferating cell nuclear antigen)
- CCNB2 (cyclin B2)
- HERPUD1 (homocysteine inducible ER protein with ubiquitin like domain 1)
- KDM3A (lysine demethylase 3A)
- MAP4K4 (mitogen-activated protein kinase kinase kinase kinase 4)
- TSPAN4 (tetraspanin 4)
- MRPS2 (mitochondrial ribosomal protein S2)
- CCDC86 (coiled-coil domain containing 86)
- CNDP2 (carnosine dipeptidase 2)
- ST6GALNAC2 (ST6 N-acetylgalactosaminide alpha-2,6-sialyltransferase 2)
- PLEKHJ1 (pleckstrin homology domain containing J1)
- CCNB1 (cyclin B1)
- USP6NL (USP6 N-terminal like)
- VDAC1 (voltage dependent anion channel 1)
- PGRMC1 (progesterone receptor membrane component 1)
